LINC00886-ASO_G0240875_03-DEGs
Homo sapiens, Enrichr library FANTOM6 lncRNA KD DEGs

Set type: genes differentially expressed after knockdown, knockout, mutation or overexpression of the named gene
Resource: https://fantom.gsc.riken.jp/6/

Up-regulated or higher (144):
ZNF616 WFDC21P SEMA6D COLEC10 KCTD12 SESN2 RABGGTB ENC1 ECEL1P2 DDB2 GJA1 HSD17B7P2 DDIT4 ASPN SP140L PNPLA3 PDE7B CDKN2B SNORA26 PGF FDXR FKBP14 MAP1A TNFRSF10B GNG2
TENT5A MAPKBP1 PCDHGA6 GPR85 ARRB1 TRAF4 PRKX DOCK4 GASK1B PCDHGB7 SAMD9 GPR157 GPR68 BTN3A2 CTH RNU4ATAC TNFRSF21 SNPH BFSP1 MAB21L1 ASS1 ZMAT3 GBP2 SESN1 ARG2
CLEC2B RNU1-18P ZNF561 RGS2 CCNG1 SOX4 FAM13A ZNF790-AS1 TSC22D1 PTCHD4 RCAN2 TRIM22 SPRY1 TM7SF2 TMEM68 DNAI3 SLC6A9 LURAP1L ZNF225-AS1 TFAP2A LAMA5 VCAN GTF2B MMP27 RETSAT
ZHX2 FDXACB1 TIGAR PAPPA PCSK5 RASSF2 AGAP11 COPS2 MIR193BHG GLUL BTN3A3 SIPA1L2 BHLHE41 TCF7L2 EFNB1 TLR4 TMEM154 GNL3 STXBP5-AS1 EIF3E CAVIN2 TNS2 FKBP7 LNCOG LRRC15
PHKA1 ZDHHC9 GPX8 TEP1 TP53I3 NEFM ST6GAL1 ITGA2 LPXN SRPX2 MSMO1 CASP8 MAML3 NAP1L5 OSR2 ADIRF ITPKC INKA2 NDRG1 DPT RAB30 LINC00632 MFAP4 RPL4 BTN3A1
USP54 CCNB1IP1 APH1B FAM162A TMEM164 RNU4-2 STEAP3 CUL4B MBNL2 S1PR1 RPS27AP12 FLRT3 SLC16A4 ACP3 MCC MIR4449 ROBO4 MOV10L1 RPS24

Down-regulated or lower (286):
MXD3 CFLAR ECHDC3 MAGT1 LRRC28 CEP55 PAQR4 CRIP1 RMI2 LAMA1 RAB15 HAUS5 SPC24 GBE1 PIK3R1 XRCC3 RBMS1 XYLB TONSL WDR70 IRAK3 RAD51 TMEM102 PGGT1B RNASEH2B
EGR1 MYEF2 EEF1AKMT1 PABIR2 USP13 KLF2 SLC68A1 IQGAP3 FAM228B SLC2A13 LOC100130691 KLF6 GTPBP1 EZH2 LOC100288637 JHY ZHX1 PTGS2 LINC00886 BRCA1 ERRFI1 BRAF TEDC1 FCHO1 TSBP1-AS1
XRCC5 ZNF367 PARD3B CCDC71L PDE7A CKS1B PPP1R12B IQSEC2 FMNL2 REXO5 ILRUN SERHL2 LINC02381 EIF3J FGFRL1 OIP5 NSUN7 DERA ATAD1 ITGA9-AS1 E2F1 FSD1 HAUS3 MIS18BP1 MGST1
ECHDC2 SRR SORT1 BCAP29 EARS2 ZBTB1 MAP3K2 RPS6KL1 MBOAT2 CCHCR1 TENM3 CCDST SEPTIN11 SGMS1 HIVEP3 C1orf35 ZNF121 CDCA7 LINC00654 OXTR CCDC34 WDR76 CEP112 CRACR2A RGMB
MTMR11 PALM3 TMEM200B CASC2 FBXO5 PKMYT1 ATP11B RFWD3 DMC1 HOXA10 LINC01535 NCEH1 LINC01572 TMPO RPSAP52 SMIM11 ARHGAP11A TMEM25 MMS22L UNG DPF1 EZR MTFR2 GINS2 DONSON
WDR62 RBKS CXCL1 SELENOI SLC30A9 SF3A3 UACA SPOCK1 CDC73 MSH2 NEIL3 POLD3 RASAL2 MCTS1 NCOA1 KNTC1 CDCA8 FAM149A LRRC40 NSD3 PLEKHA3 SLC43A2 FKBP1B ZHX1-C8orf76 CAPZA1
E2F2 HLA-DPB2 ARPIN-AP3S2 AS3MT EXO1 PIMREG ARL6IP6 CLSPN NUAK2 TSEN54 RPS6KA3 CXCL8 POLN PASK DOCK2 BMPR1B CCNE2 QNG1 GRIA1 MED12 HAUS8 RFC4 TASP1 BRCA2 PPHLN1
NEMP1 EPB41 KPNA4 POLQ PPP2R5A KMT2E SLC4A8 SLC7A14 KIF18B RBM26 TBC1D22A CCDC136 ASF1B GPR137C AKAP7 SAPCD2 NRP1 TMEM54 RAD50 TMTC1 EPSTI1 BDH1 RFC2 ARSI COP1
EBF3 CENPP MOSPD2 TCTN2 PSMC3IP H2AZ2 NHLRC2 VPS13D MECOM MATN2 NCBP3 ARPIN ACVR1 RNFT2 HIRIP3 SGO1 SFMBT1 WWC3 MYBL1 WRN ARB2A ENKD1 IDNK SRPK1 CDCA2
HJURP PKN3 PCCB KRTAP1-5 PIK3C3 MACROH2A2 FBXO43 IQCC MLF1 TRIT1 CD99L2 MIR222 PPIG TRIM7 MIR31HG PRKDC ATAD2 LIN52 TM9SF2 RPP25 SLC25A33 SCYL2 UTP23 PSRC1 CENPH
FBLN7 MMD GUSBP5 MTAP MCFD2 SLC71A2 TSPAN15 YEATS4 PNMA8A PHOSPHO2-KLHL23 HVCN1 SERP2 DMXL2 NCS1 HERC3 RPL8P5 KCNQ5 DPY19L2P2 CYP7B1 ITPRIPL1 ATP2A1-AS1 SLC16A7 LRRC2 PABPC1L LIAT1
BPTF IL13RA1 ARHGAP33 STOML1 MDM4 ZC3H8 PPP3CB FANCL TYMP NEDD4L AP2B1
